Organism: Homo sapiens
Source: Harmonizome dataset Tahoe Therapeutics Tahoe 100M Perturbation Atlas
Set type: drug perturbation
Association: gene-drug perturbation associations by differential expression of gene following drug perturbation
Measurement: gene expression by RNA-seq

Increased expression (100):
AKAP12, NRG1, NALF1, CEMIP, EXT1, PLAT, PTPRD, LINGO2, THSD4, IGFBP3, LRFN5, ANTXR1, LSAMP, FMN1, TRIO, MEF2A, MACF1, PALM2AKAP2, SEPTIN9, PTPRE, SMAD3, PRKCA, SLITRK6, GULP1, SPTBN1,
BMPR2, ZBTB20, FNDC3B, RNF213, FLT1, SMURF2, PITPNC1, RAD51B, DNMBP, STC1, NPAS2, CAMK1D, RPTOR, AHNAK, EPAS1, TANC2, MCL1, IMMP2L, PCBP2, ST6GALNAC3, PACS1, TIMP3, ITGA2, AKT3, LIMCH1,
CUX1, ASPH, SOS1, KLHL13, EEF2, HSP90AB1, SLC2A3, BICD1, CRH, DIAPH2, MYH9, STXBP5, KCTD16, COL4A5, DST, AGAP1, SETBP1, ITPRID2, VCAN, MEIS2, RBMS3, PCBP3, COL4A2, VMP1, RAI14,
INSYN2B, COL3A1, IGFBP5, ERRFI1, SCD, BCAS3, FRMD4A, ROBO2, NAMPT, UACA, PRKAR1A, APP, DNAH14, MYCN, PTEN, YWHAZ, CACNA2D1, MTHFD1L, AHR, SLC6A6, CTSB, TRIB2, ZNF804A, HIVEP2, HIP1

Decreased expression (100):
- GAPDH (glyceraldehyde-3-phosphate dehydrogenase)
- PTMA (prothymosin alpha)
- RPLP1 (ribosomal protein lateral stalk subunit P1)
- RPL35A (ribosomal protein L35a)
- TLE4 (TLE family member 4, transcriptional corepressor)
- TOP2A (DNA topoisomerase II alpha)
- RPL38 (ribosomal protein L38)
- DDX1 (DEAD-box helicase 1)
- RPS24 (ribosomal protein S24)
- OGA (O-GlcNAcase)
- RPL23 (ribosomal protein L23)
- DSCAM (DS cell adhesion molecule)
- NUCKS1 (nuclear casein kinase and cyclin dependent kinase substrate 1)
- TPT1 (tumor protein, translationally-controlled 1)
- KDM3A (lysine demethylase 3A)
- HNRNPH1 (heterogeneous nuclear ribonucleoprotein H1)
- GOLGA4 (golgin A4)
- TMSB10 (thymosin beta 10)
- RPL37A (ribosomal protein L37a)
- IGF2 (insulin like growth factor 2)
- MDM2 (MDM2 proto-oncogene)
- RPL34 (ribosomal protein L34)
- HMGB2 (high mobility group box 2)
- PRRC2C (proline rich coiled-coil 2C)
- TAF1D (TATA-box binding protein associated factor, RNA polymerase I subunit D)
- RPL12 (ribosomal protein L12)
- RPL32 (ribosomal protein L32)
- FTL (ferritin light chain)
- H3-3B (H3.3 histone B)
- TRA2A (transformer 2 alpha homolog)
- ACBD3 (acyl-CoA binding domain containing 3)
- NPEPPS (aminopeptidase puromycin sensitive)
- MBD5 (methyl-CpG binding domain protein 5)
- WSB1 (WD repeat and SOCS box containing 1)
- LUC7L3 (LUC7 like 3 pre-mRNA splicing factor)
- GPC5 (glypican 5)
- LGR5 (leucine rich repeat containing G protein-coupled receptor 5)
- RBM39 (RNA binding motif protein 39)
- RPS6 (ribosomal protein S6)
- HSPA5 (heat shock protein family A (Hsp70) member 5)
- RPS19 (ribosomal protein S19)
- NME2 (NME/NM23 nucleoside diphosphate kinase 2)
- ARID4B (AT-rich interaction domain 4B)
- NCAM2 (neural cell adhesion molecule 2)
- TENT5A (terminal nucleotidyltransferase 5A)
- RPL7 (ribosomal protein L7)
- NAP1L1 (nucleosome assembly protein 1 like 1)
- CCDC47 (coiled-coil domain containing 47)
- RAB1A (RAB1A, member RAS oncogene family)
- AP3B1 (adaptor related protein complex 3 subunit beta 1)
- RBM25 (RNA binding motif protein 25)
- RPL19 (ribosomal protein L19)
- PTPRK (protein tyrosine phosphatase receptor type K)
- WDR45B (WD repeat domain 45B)
- KIF5B (kinesin family member 5B)
- CENPF (centromere protein F)
- RPL27 (ribosomal protein L27)
- SCN9A (sodium voltage-gated channel alpha subunit 9)
- SEC24D (SEC24 homolog D, COPII component)
- ANKHD1 (ankyrin repeat and KH domain containing 1)
- SPARC (secreted protein acidic and cysteine rich)
- GARS1 (glycyl-tRNA synthetase 1)
- ZFC3H1 (zinc finger C3H1-type containing)
- MINDY2 (MINDY lysine 48 deubiquitinase 2)
- PHIP (PHIP subunit of CUL4-Ring ligase complex)
- RPS3 (ribosomal protein S3)
- RPS21 (ribosomal protein S21)
- RPL28 (ribosomal protein L28)
- EIF4A1 (eukaryotic translation initiation factor 4A1)
- BIRC6 (baculoviral IAP repeat containing 6)
- ZC3H15 (zinc finger CCCH-type containing 15)
- S100A9 (S100 calcium binding protein A9)
- PRPF40A (pre-mRNA processing factor 40A)
- MARCHF6 (membrane associated ring-CH-type finger 6)
- GCC2 (GRIP and coiled-coil domain containing 2)
- RPL9 (ribosomal protein L9)
- LCORL (ligand dependent nuclear receptor corepressor like)
- TBX2 (T-box transcription factor 2)
- COG5 (component of oligomeric golgi complex 5)
- MORF4L2 (mortality factor 4 like 2)
- RPL7A (ribosomal protein L7a)
- VDAC1 (voltage dependent anion channel 1)
- PRR11 (proline rich 11)
- SEC31A (SEC31 homolog A, COPII component)
- GLG1 (golgi glycoprotein 1)
- TMEM263 (transmembrane protein 263)
- YWHAB (tyrosine 3-monooxygenase/tryptophan 5-monooxygenase activation protein beta)
- CD36 (CD36 molecule (CD36 blood group))
- SRP54 (signal recognition particle 54)
- PCLO (piccolo presynaptic cytomatrix protein)
- RPS16 (ribosomal protein S16)
- KIF21A (kinesin family member 21A)
- PUM2 (pumilio RNA binding family member 2)
- MBNL2 (muscleblind like splicing regulator 2)
- PRPF3 (pre-mRNA processing factor 3)
- HELZ (helicase with zinc finger)
- PDE4D (phosphodiesterase 4D)
- PREPL (prolyl endopeptidase like)
- TNFRSF10B (TNF receptor superfamily member 10b)
- CFDP1 (chromatin remodeling protein CFDP1)

Gene list: Neratinib (maleate)_CHP-212
Neratinib (maleate) perturbation in CHP-212 cell line (Tahoe Therapeutics)
